CC-05-MK46_0.1uM
Homo sapiens, Harmonizome dataset NIBR DRUG-seq U2OS MoA Box Gene Expression Profiles

Dose=0.1uM, (RS)-4-Carboxy-3-hydroxyphenylglycine (Novartis, 1297)

Link: https://pubchem.ncbi.nlm.nih.gov/compound/1297
Set type: drug perturbation
Association: gene-drug perturbation associations by differential expression of gene following drug perturbation
Measurement: gene expression by RNA-seq

Increased expression (38):
FKBP1A, RPL27A, RPL37, ANAPC11, RBM3, TYMS, RPL11, APRT, VIM, THOC6, RPS16, GPX4, UTS2B, TIMM8B, RPS21, RPS13, RPL30, RPL31, C19orf33, RPL19, RPL27, CALU, RPS28, RPL23, UQCRQ,
RPL12, RPS27A, RPL35, RPS29, ANXA2, DMAP1, RPS10, RPS11, RPLP1, RPS17, ZNF90, RPS19, RPS25

Decreased expression (13):
SPNS1, AP2A2, APOBEC3C, POLR2E, UBE2Z, CLIP3, MFGE8, NDEL1, DNAJC5, ARFRP1, CLU, DCXR, PHGDH
